# CPC005 MCF7 6H-etoposide-10.0

Organism: Homo sapiens
Source: Enrichr library LINCS L1000 Chem Pert
Set type: genes differentially expressed after treatment with a drug or compound
Resource: https://clue.io/

Up-regulated or higher (43):
- ABHD6 (abhydrolase domain containing 6, acylglycerol lipase)
- ACSBG1 (acyl-CoA synthetase bubblegum family member 1)
- ADH5 (alcohol dehydrogenase 5 (class III), chi polypeptide)
- AKAP13 (A-kinase anchoring protein 13)
- APOA1 (apolipoprotein A1)
- ARL4A (ARF like GTPase 4A)
- BCAT2 (branched chain amino acid transaminase 2)
- BRCA2 (BRCA2 DNA repair associated)
- CAPN10 (calpain 10)
- CCDC177 (coiled-coil domain containing 177)
- CDKN1B (cyclin dependent kinase inhibitor 1B)
- COMMD8 (COMM domain containing 8)
- CPNE6 (copine 6)
- CYP2E1 (cytochrome P450 family 2 subfamily E member 1)
- DDB2 (damage specific DNA binding protein 2)
- DGCR6L (DiGeorge syndrome critical region gene 6 like)
- DR1 (down-regulator of transcription 1)
- DTX2 (deltex E3 ubiquitin ligase 2)
- ELAVL2 (ELAV like RNA binding protein 2)
- ENC1 (ectodermal-neural cortex 1)
- FAM163A (family with sequence similarity 163 member A)
- FEV (FEV transcription factor, ETS family member)
- FGA (fibrinogen alpha chain)
- GOLGA2 (golgin A2)
- GRM4 (glutamate metabotropic receptor 4)
- GZMK (granzyme K)
- HTR3A (5-hydroxytryptamine receptor 3A)
- HUNK (hormonally up-regulated Neu-associated kinase)
- IFNW1 (interferon omega 1)
- IGF1R (insulin like growth factor 1 receptor)
- ITGA8 (integrin subunit alpha 8)
- L1CAM (L1 cell adhesion molecule)
- NR1H2 (nuclear receptor subfamily 1 group H member 2)
- OR1D2 (olfactory receptor family 1 subfamily D member 2)
- SH3BP5 (SH3 domain binding protein 5)
- SPICE1 (spindle and centriole associated protein 1)
- STK38 (serine/threonine kinase 38)
- STXBP1 (syntaxin binding protein 1)
- TDRD3 (tudor domain containing 3)
- TIMP3 (TIMP metallopeptidase inhibitor 3)
- UBQLN2 (ubiquilin 2)
- ZNF821 (zinc finger protein 821)
- ZNF83 (zinc finger protein 83)

Down-regulated or lower (45):
- ACOT13 (acyl-CoA thioesterase 13)
- ACTL8 (actin like 8)
- ANXA5 (annexin A5)
- APAF1 (apoptotic peptidase activating factor 1)
- ARHGDIB (Rho GDP dissociation inhibitor beta)
- ARHGEF40 (Rho guanine nucleotide exchange factor 40)
- ARMC8 (armadillo repeat containing 8)
- ASB1 (ankyrin repeat and SOCS box containing 1)
- ATP5MJ (ATP synthase membrane subunit j)
- ATRX (ATRX chromatin remodeler)
- BABAM2 (BRISC and BRCA1 A complex member 2)
- CASP10 (caspase 10)
- CD47 (CD47 molecule)
- CDKL5 (cyclin dependent kinase like 5)
- CIC (capicua transcriptional repressor)
- COL4A6 (collagen type IV alpha 6 chain)
- COL5A1 (collagen type V alpha 1 chain)
- CRELD1 (CRELD disulfide isomerase 1)
- CRHR1 (corticotropin releasing hormone receptor 1)
- CRHR2 (corticotropin releasing hormone receptor 2)
- CTBS (chitobiase)
- DAXX (death domain associated protein)
- DENR (density regulated re-initiation and release factor)
- DNAL4 (dynein axonemal light chain 4)
- EGFR (epidermal growth factor receptor)
- EIF4G1 (eukaryotic translation initiation factor 4 gamma 1)
- ELMO1 (engulfment and cell motility 1)
- EPB41L2 (erythrocyte membrane protein band 4.1 like 2)
- ERAP1 (endoplasmic reticulum aminopeptidase 1)
- ESS2 (ess-2 spliceosome associated protein)
- GPATCH3 (G-patch domain containing 3)
- GPR25 (G protein-coupled receptor 25)
- H2AC8 (H2A clustered histone 8)
- H2AZ2 (H2A.Z variant histone 2)
- HCG4 (HLA complex group 4)
- HROB (homologous recombination factor with OB-fold)
- MYL9 (myosin light chain 9)
- NGRN (neugrin, neurite outgrowth associated)
- OXCT1 (3-oxoacid CoA-transferase 1)
- PCM1 (pericentriolar material 1)
- PRUNE1 (prune exopolyphosphatase 1)
- PSME2 (proteasome activator subunit 2)
- RPN1 (ribophorin I)
- SPDL1 (spindle apparatus coiled-coil protein 1)
- TFDP1 (transcription factor Dp-1)
